Set: CPC010 PC3 6H-8-{[2-oxo-2-(1-pyrrolidinyl)ethyl]thio}quinoline-10.0
Species: Homo sapiens
Database: Enrichr library LINCS L1000 Chem Pert
Set type: genes differentially expressed after treatment with a drug or compound
Resource: https://clue.io/

Up-regulated or higher (26):
- ABCA1 (ATP binding cassette subfamily A member 1)
- ADAMTS8 (ADAM metallopeptidase with thrombospondin type 1 motif 8)
- ALDH18A1 (aldehyde dehydrogenase 18 family member A1)
- ALDOB (aldolase, fructose-bisphosphate B)
- AMZ2 (archaelysin family metallopeptidase 2)
- ANK1 (ankyrin 1)
- APOC4 (apolipoprotein C4)
- ARID1A (AT-rich interaction domain 1A)
- ASGR2 (asialoglycoprotein receptor 2)
- ATXN10 (ataxin 10)
- CASKIN2 (CASK interacting protein 2)
- CASP1 (caspase 1)
- CD81 (CD81 molecule)
- CLN3 (CLN3 lysosomal/endosomal transmembrane protein, battenin)
- DCAF11 (DDB1 and CUL4 associated factor 11)
- HSPH1 (heat shock protein family H (Hsp110) member 1)
- ITGB4 (integrin subunit beta 4)
- LOXL3 (lysyl oxidase like 3)
- MELK (maternal embryonic leucine zipper kinase)
- NOX4 (NADPH oxidase 4)
- NPM1 (nucleophosmin 1)
- POLD4 (DNA polymerase delta 4, accessory subunit)
- PTK2B (protein tyrosine kinase 2 beta)
- SMC1A (structural maintenance of chromosomes 1A)
- SYNGR3 (synaptogyrin 3)
- TCERG1 (transcription elongation regulator 1)

Down-regulated or lower (17):
- AKR1C1 (aldo-keto reductase family 1 member C1)
- AURKA (aurora kinase A)
- C10orf95 (chromosome 10 open reading frame 95)
- CDC42 (cell division cycle 42)
- CHIC2 (cysteine rich hydrophobic domain 2)
- CXCR5 (C-X-C motif chemokine receptor 5)
- DDX3X (DEAD-box helicase 3 X-linked)
- DICER1 (dicer 1, ribonuclease III)
- FMO2 (flavin containing dimethylaniline monoxygenase 2)
- KAZALD1 (Kazal type serine peptidase inhibitor domain 1)
- KCND3 (potassium voltage-gated channel subfamily D member 3)
- MAPKAPK2 (MAPK activated protein kinase 2)
- PGRMC1 (progesterone receptor membrane component 1)
- SEC61A2 (SEC61 translocon subunit alpha 2)
- SNTB2 (syntrophin beta 2)
- TALDO1 (transaldolase 1)
- ZNF862 (zinc finger protein 862)
